ILKAP
Homo sapiens, Harmonizome dataset CM4AI KOLF21J CRISPRi Gene Perturbation Atlas

integrin-linked kinase-associated serine/threonine phosphatase. The protein encoded by this gene is a protein serine/threonine phosphatase of the PP2C family. This protein can interact with integrin-linked kinase (ILK/ILK1), a regulator of integrin mediated signaling, and regulate the kinase activity of ILK. Through the interaction with ILK, this protein may selectively affect the signaling process of ILK-mediated glycogen synthase kinase 3 beta (GSK3beta), and thus participate in Wnt signaling pathway. [provided by RefSeq, Jul 2008] (NCBI Entrez Gene Database, 80895)

Set type: gene perturbation
Association: gene-gene perturbation associations by differential expression of gene A following perturbation of gene B
Measurement: gene expression by RNA-seq

Increased expression (247):
SLC22A10, QTRT1, DUXB, SLC46A2, LRRTM3, BSND, PLIN1, SPINK4, TRIM15, TNNI2, ADTRP, AADACL4, SIGLECL1, OR1I1, GUCA1C, PDILT, FER1L6, TPBGL, TMEM212, LAPTM5, LURAP1L, ZACN, SELPLG, FGF21, VTN,
DMRTC1B, GFAP, SPINK13, B3GNT3, PRDM13, BMP5, LGALS2, MYO1A, NR4A3, TLDC2, DDX54, BTBD19, SMCO3, C1GALT1C1L, DLL4, SULT1A4, TAS2R1, C19orf67, MYOM3, LYZL6, PCDH8, KHDC3L, TTLL8, KIF2B, DRGX,
OC90, G6PC2, FRMD7, SSU72L5, H3-5, IRAG2, EIF2S3B, MYO5C, ZAR1, ACER1, SPI1, STX11, FMOD, SLC1A7, TMPRSS3, PNMA8A, GASK1B, C3orf85, TEX53, TBC1D3I, PRRT1B, ARMH2, TMEM225B, MPIG6B, DIPK1C,
WDR97, CLXN, CCN6, OR1C1, GRAP, SLC9A3, MC1R, TLR9, IL4, OR2AT4, ANXA13, OR7C1, EDAR, LGALS7B, DEFB1, PTTG2, TBX3, KLRF1, ZNF440, MAGIX, VSIG2, GATA5, CSAG2, HNF1A, DLK2,
FGFBP2, TIMD4, MYOC, OR2L2, OR2A1, OR9Q1, PRSS2, CXCR5, SCML4, WFDC9, CD244, MAB21L2, TRIM50, COX6A2, C2CD4B, SCGB1D2, SYNE2, UBQLNL, CABP7, GP1BB, PCDHGB5, ENDOU, FNDC9, KCNK9, KRTAP5-11,
RAD21L1, EXTL1, HSD17B13, ALOXE3, VWA3B, PLCD4, SH2D1B, SERPINB4, SERPINB3, OPTC, CASQ2, MEPE, WNT2, TTC22, GOLGA8N, CTSS, NT5C1B, KLK15, LRRC46, SVOP, LRRC15, SAMD7, ZC3H11D, HLA-DQA1, MOB1A,
FCRL4, DMRT1, GOLGA8T, TBC1D26, FIGLA, FUT3, USP17L2, ASPDH, AGR2, TEX38, FADS6, PRRX1, TCN1, RBP4, NLRP3, HHIPL2, CETP, PITX2, SYS1, GRAP2, TRPM2, PDCD6, TCF21, PPP1R3A, PLA2G1B,
LOXL4, SH3YL1, STK38L, CCM2, NCS1, LPP, FAM3C, FAM86B2, MFF, SLC19A1, LIN54, TTLL10, TTYH2, PPM1L, PDZRN3, PTPRF, SLC35F2, PNLIPRP2, RTF2, BCL7B, SLAIN1, RTN4, PANO1, ACOX2, PDE7A,
FBXO15, MRPL49, COL4A5, NECTIN2, ZNF549, RNASEH2C, FKBP11, ALG9, ALDH6A1, GPRC5A, SH3BP4, EPS15, CFAP418, SCPEP1, CSTF2, SNTB2, CERS2, EPB41L4A, ACER3, TAF5, DALRD3, KDM1B, HOMER2, MAGI3, CLYBL,
PAXBP1, SLC7A11, BTBD2, KIF2A, KAT8, TMTC3, NLGN2, H4C9, MRE11, ABCC8, ZNF212, EGFL7, WAC, TIMP1, YRDC, LRP10, SMARCA4, TGDS, CENPL, H4C2, ASPHD1, RTL10

Decreased expression (124):
LOC124902436, NUDT6, C6orf58, NOL3, ASB12, RSPO3, SCNN1G, TDRD1, FABP12, MYO16, LOC105378220, PSTPIP1, ZNF648, ANXA1, KCNH3, ATP6V0C, NME9, DGAT2L6, TAFA3, DNAI7, VEGFD, GNGT2, FDXACB1, BNC1, HNF1B,
EXOC3L2, MYH13, TFEB, MEX3B, SAXO5, ATP13A4, ZNF177, RBM11, GSAP, MRLN, KLF9, TIGD3, NSA2, KLK7, C2CD4A, ORM2, MAOB, MESP1, CEND1, RAB40A, ADRA2A, C17orf107, PRSS51, ARHGAP20, NOL6,
EPHX4, DCTN6, COMMD5, EIF2AK2, MED12L, DOP1B, APOL2, ILKAP, EPPK1, ILDR2, LMO1, ATRNL1, NUTF2, TSPAN13, CNOT1, PPP1R11, FAM43A, ABHD13, RPL11, LRRC8A, NHLH1, JMY, SGCE, VAT1L, PROSER3,
MED1, HIGD1B, GDF5, LRP1, LMO4, VDAC1, CD36, NAALADL1, LSAMP, ZNF516, TMEM102, SLC15A3, ARHGEF2, SSR4, PLEC, CENPP, GPALPP1, EEF1D, SMIM13, MTOR, EIF1B, SPAG4, SLC28A1, SLC25A12, CCNQ,
GCNT4, SEPTIN1, DUSP15, S100A11, MAP3K5, LRRC66, TMEM59, BAD, USO1, PRDX2, DGAT1, HMGCL, KDELR3, TIGAR, OGT, DPP3, DHX30, PSD3, TSFM, RPL18, TMEM70, GOT1, PSTK, AKAP17A
